Organism: Homo sapiens
Source: Harmonizome dataset CM4AI KOLF21J CRISPRi Gene Perturbation Atlas
Set type: gene perturbation
Association: gene-gene perturbation associations by differential expression of gene A following perturbation of gene B
Measurement: gene expression by RNA-seq

Increased expression (255):
OR1F1, NPPB, GNLY, BSND, CD1C, CD1D, PPBP, TMEM176B, MUC1, HGD, ECEL1, SLC26A4, CHRND, PRB4, IZUMO4, LOC390937, CD300E, FPR3, GPR4, NTRK1, TMPRSS11F, COL20A1, SLC6A3, GJB4, FFAR4,
BMP8B, CD68, OC90, NUDT18, HLA-DPA1, KLLN, HES2, SGCG, FGF6, RNASE6, GRM6, KCNE1, RGPD3, FAM90A1, ASB12, MUSK, SSTR5, GPR26, GPR20, REN, CYP4F12, GUCY2F, SPNS2, RBP4, PCDHB11,
THSD8, CCDC9B, SQOR, OTOS, GPX2, ALX3, CSNK2A2IP, PKD2L1, CEACAM8, MYZAP, LMNTD1, TMEM271, PLAAT4, MAP3K4-AS1, C17orf114, SMIM45, CTXND1, TMEM238L, TRIM75, GLYATL1B, ACP4, CATSPERZ, CFAP141, IQCF1, SMPX,
SAG, PIWIL3, IFNL1, C1QTNF9, ZNF257, SLC45A2, ULBP1, SLC22A25, ANXA10, IL31RA, MAG, CNTFR, TAS1R1, MYEOV, MYPN, GPR37L1, LY6K, SELL, FAM228A, F5, PARVG, CLEC6A, GDF6, ERVFRD-1, NRIP2,
CDH19, ANKRD53, OR56A3, DMRT1, KCNK3, GSTA2, NR5A1, KRT3, CABP7, NGB, PMP2, PNLIP, GPR62, HUS1B, DES, TBPL2, CTSF, NLRC3, ITGB3, CHI3L1, CLEC18C, COL17A1, RASGRP3, COX7B2, LMOD2,
LAIR1, PRM2, ZCCHC12, P2RX1, DGCR6, CHRNA1, NOX1, ANKRD63, CLRN1, PTPN22, LCT, KRT15, DAPL1, AMER2, IRX5, THEM6, GOLGA8K, CCNO, FXYD2, PFN4, PLA2G2C, PLTP, ANGPTL5, ADCY4, IL26,
LAMB4, NKPD1, SOBP, NDRG1, ABCD2, FOSB, ADIRF, PLGLB2, PDK4, CARNS1, IL25, PIK3C2G, FUT3, LHX2, RIIAD1, KCNJ15, GLT6D1, TUBA8, MMRN2, ATRAID, RPS24, ATP6V1G1, PDXP, ASL, SMC6,
TXNL4B, CARF, NSMCE2, SERPINF1, CLCN3, ATP5F1D, DNAJC8, CFAP43, C1orf202, ZNF441, SOX10, NKX3-1, HAL, SLC1A3, ALKBH2, BORCS8, KNSTRN, CENPQ, BET1L, CAPN3, FCN3, ZCCHC10, GSTP1, SLC22A14, SPCS3,
PEA15, GET3, RAB1B, ARL4D, NSMCE3, HSD17B7, JUND, SF3B6, RBMS2, ZIM3, GARIN1A, PTAR1, GBA2, GPATCH2, AGK, TMEM141, SGO2, C9orf153, RPS3A, CRPPA, ECHS1, ECI2, TYW3, CORO2A, TEFM,
GALE, RAP1GAP, AKR1C3, TTYH3, NT5M, PDPN, TSR1, NCOA4, HLA-F, JPT1, MBD3, ABHD11, RPS11, SERBP1, GAL3ST1, ERLIN1, TMEM115, SAYSD1, ZNF408, CKLF, TAF11, DENND6B, UNC5B, PPAN, MIS12,
ROBO1, FRY, GON7, PRR14, MKRN2

Decreased expression (129):
ZC3H12A, ZNF233, SBDS, ADAMTS15, DNAJB7, GABRA1, IL15RA, S1PR3, ARL11, LPIN3, NR1D1, RAB3IL1, IGFBP7, GPR183, ERICH6, SUSD2, IL32, GET4, FGF10, NPPA, PDCL2, NCCRP1, WBP2NL, CORO6, ARHGEF25,
SERPIND1, PSTPIP1, PAG1, TAL2, DRP2, CNR2, ADGRG1, AKR7A3, CEBPA, CES4A, DUSP29, PDE6A, LOC124902436, NPAP1, PLEKHN1, IRGM, RIMBP2, CDH10, FCGBP, CHST1, AIFM3, CSMD3, PANK4, LIPI, TTC6,
ITGA4, EPHX2, CRYL1, ENPEP, SAP25, SEC24B, MCCC1, TIPARP, IL20RA, ZNF699, GTF2IRD2B, ZNF540, CNTNAP1, FN3K, HSPA1B, SMO, FAM219A, ERICH1, KCNIP1, FKBP10, KIAA1191, HK1, ZNF223, LRRC26, PATL2,
LHFPL2, MBNL3, ODR4, GABRB2, SPPL2B, KANK3, DCXR, KCNE3, AKAP3, PTPRZ1, ENTPD2, MCOLN3, SMPD2, CAPN6, ASRGL1, BRWD1, PUS7L, ESPL1, TTPA, CNOT4, DRC4, OSBPL6, MBOAT2, ST6GAL1, SLC4A10,
SETX, ZIK1, METTL21A, EIF3J, SERPINI2, CMTM3, SLC3A1, BMAL1, NR3C1, GASK1A, RPA2, CES2, C1QL1, HNRNPR, BZW1, CNOT11, SLIT2, CACTIN, DOP1B, CCDC74A, SERPINB9, C5orf47, SENP6, REXO1, VGLL4,
PTGR2, PRPF3, CAAP1, PRRG1

Set: PTX3
pentraxin 3, long.  (NCBI Entrez Gene Database, 5806)
